# SAE1

Organism: Homo sapiens
Source: Harmonizome dataset CM4AI KOLF21J CRISPRi Gene Perturbation Atlas
Set type: gene perturbation
Association: gene-gene perturbation associations by differential expression of gene A following perturbation of gene B
Measurement: gene expression by RNA-seq

SUMO1 activating enzyme subunit 1. Posttranslational modification of proteins by the addition of the small protein SUMO (see SUMO1; MIM 601912), or sumoylation, regulates protein structure and intracellular localization. SAE1 and UBA2 (MIM 613295) form a heterodimer that functions as a SUMO-activating enzyme for the sumoylation of proteins (Okuma et al., 1999 [PubMed 9920803]).[supplied by OMIM, Mar 2010] (NCBI Entrez Gene Database, 10055)

Increased expression (327):
EBF4, MUC16, IMPG2, GPR37L1, HMGCLL1, TEX11, MID2, UNC45B, VENTX, ARC, CNDP1, RASGRP3, HGF, GAB3, CLIC5, ERICH5, NUTM2G, EQTN, WBP2NL, HHIPL2, SLC9A2, FAM209B, MMP21, MYORG, OVCH1,
ACP7, C1orf202, ARRDC2, SEL1L2, TP53TG5, BCL2L10, NPIPA6, HLA-DQB1, EPHB1, SHE, NPIPA3, ARHGDIG, FAM167A, ADAMTS9, USP26, SACK1A, ATP11A, IL11RA, NPIPA5, CFAP74, P2RY6, WNT3A, WEE2, TMEM212, NCCRP1,
GPRIN3, HLX, HRH1, LRRC56, ENPP6, GTF2IRD2B, CD6, SDR9C7, SLC46A2, XCL1, ASB17, MUSK, C19orf67, RALGAPA2, HPGD, ADAMTSL2, BAAT, RPL3L, GNAT3, ABCG5, KCNJ5, HBA1, ARRDC5, CD1C, TNFRSF6B,
PZP, NXPH3, DNASE1L2, SPDYE11, CR1, ZBTB47, APLN, PARP10, RGPD3, GNAT2, ARHGDIB, SAXO5, CPHXL2, GGTA1, H2BC1, BGN, MCHR1, AVPR1B, ST6GALNAC5, SIM1, OTOR, FMO3, CYP2C8, RPS2, PROC,
MYEOV, PLAAT4, DNAI7, C1QTNF12, TEKTL1, ERLN, FAM237A, LINC02268, MAP3K4-AS1, DUSP13B, CIMAP1D, LY6L, PEAK3, ACP4, H2BC13, WDR97, JAML, GBA1, MIOX, C10orf53, CXCL14, IDO2, HPR, AKR1D1, ZBTB16,
IRF4, IRF6, C5orf52, TLE6, PRB4, PRB2, CAPN11, FOXD1, ZNF436, CCDC92, TMEM179, S100B, CD70, GATA1, GATA5, SLC22A1, MLANA, ACE2, PMP22, ASIC3, COX8C, LGSN, TEX9, C3, PGLYRP2,
ATP2B3, FPR2, ANKRD2, PTGDR, CALR3, CD177, UTS2B, RORC, SERPIND1, MSR1, KCNC2, SFRP4, DCAF12L2, NIM1K, ITGA11, C11orf96, TPPP2, CD8B, TRPM2, TMEM86B, APOL6, COL9A2, CFAP61, GH2, OCM,
ACKR2, LIMS2, CERKL, POF1B, SLC52A1, KCNF1, SLC11A1, LMOD3, TMED6, CPA2, WNT7A, HCLS1, CBX4, MAMLD1, POU2AF1, VWA3B, ADAM8, TESPA1, BTNL8, SFRP5, ANKRD63, GRIN3B, PCDH19, CDK20, NRIP2,
CDHR4, INHA, LYL1, CAGE1, BFSP2, NWD1, ZNF804B, CLCF1, SFTA2, OTOP1, SMCO3, SCIN, HRG, DHRS9, CD22, LHX6, IGFL4, TDO2, CHRNA10, AVP, MPL, BMP3, MYO16, STRC, ADRA2A,
KLLN, SP8, ETV7, AIPL1, DRC1, FAM181B, ISLR2, SCNN1B, LANCL3, PFN4, GREM2, INSL6, MSMP, EFCAB12, RUFY4, NYX, CITED1, AGBL4, LY6G5C, FOXP3, HLA-DMB, NEUROD1, C5orf46, GGN, GDPD3,
SERPINB8, C11orf42, MMP19, FASTKD3, PRAME, KCNJ14, ZMAT5, SLC49A3, MANEAL, NBPF9, CTCFL, SPDL1, FAM133B, TDRD12, NRG2, KCNK12, TRIP12, ATG7, PSD2, IL15, JUND, TMEM106C, PHF21B, PCSK5, IMMT,
PLN, SLC33A2, CAMK2N1, ARHGEF3, CRYBA4, SLC2A13, SLCO2B1, ELAVL2, ABCC9, FAM78A, KIAA0825, CACTIN, WFDC3, PHTF2, ATP4A, RPL7A, RBM41, CACNA1H, FOXM1, SIVA1, SAT1, OPTN, KLHL26, ZNF782, LMAN2L,
SANBR, CYBC1, TPT1, CA14, TUBA1C, CXXC1, RAP1GAP2, SLC35B3, ATG4B, CNTNAP3, CCKBR, GFOD1, ATF7IP, DCDC2C, SACK1F, BMPR1B, MTFR1, ETAA1, CCNB2, TUBB2A, TLN1, FUS, SLCO3A1, ELP2, DIP2A,
ERN1, CCDC141

Decreased expression (122):
- HYKK (hydroxylysine kinase)
- ARMC7 (armadillo repeat containing 7)
- EMP3 (epithelial membrane protein 3 (MAM blood group))
- ACADS (acyl-CoA dehydrogenase short chain)
- ZNF485 (zinc finger protein 485)
- SCUBE3 (signal peptide, CUB domain and EGF like domain containing 3)
- TINAGL1 (tubulointerstitial nephritis antigen like 1)
- TFPI2 (tissue factor pathway inhibitor 2)
- TMSB15C (thymosin beta 15C)
- IFIT5 (interferon induced protein with tetratricopeptide repeats 5)
- FBLN7 (fibulin 7)
- ZXDB (zinc finger X-linked duplicated B)
- UNC13C (unc-13 homolog C)
- TNFSF13B (TNF superfamily member 13b)
- PPM1B (protein phosphatase, Mg2+/Mn2+ dependent 1B)
- HAL (histidine ammonia-lyase)
- SOX7 (SRY-box transcription factor 7)
- AGBL1 (AGBL carboxypeptidase 1)
- FST (follistatin)
- LPO (lactoperoxidase)
- CACNG5 (calcium voltage-gated channel auxiliary subunit gamma 5)
- RHOV (ras homolog family member V)
- TNFAIP3 (TNF alpha induced protein 3)
- XKR9 (XK related 9)
- GPR3 (G protein-coupled receptor 3)
- CLSTN2 (calsyntenin 2)
- WDR31 (WD repeat domain 31)
- LPIN3 (lipin 3)
- PSKH2 (protein serine kinase H2)
- MCL1 (MCL1 apoptosis regulator, BCL2 family member)
- SPATA45 (spermatogenesis associated 45)
- HTR1A (5-hydroxytryptamine receptor 1A)
- UFSP1 (UFM1 specific peptidase 1)
- MAT1A (methionine adenosyltransferase 1A)
- H4C11 (H4 clustered histone 11)
- SCML1 (Scm polycomb group protein like 1)
- CMKLR1 (chemerin chemokine-like receptor 1)
- CCNI2 (cyclin I family member 2)
- FLACC1 (flagellum associated containing coiled-coil domains 1)
- ETV3L (ETS variant transcription factor 3 like)
- SLC4A3 (solute carrier family 4 member 3)
- UNK (unk zinc finger)
- R3HCC1 (R3H domain and coiled-coil containing 1)
- PRR15 (proline rich 15)
- RGS12 (regulator of G protein signaling 12)
- AP4B1 (adaptor related protein complex 4 subunit beta 1)
- EEF1AKMT3 (EEF1A lysine methyltransferase 3)
- FAM163B (family with sequence similarity 163 member B)
- MMAA (metabolism of cobalamin associated A)
- RBBP8 (RB binding protein 8, endonuclease)
- PDIA6 (protein disulfide isomerase family A member 6)
- NAPRT (nicotinate phosphoribosyltransferase)
- RORB (RAR related orphan receptor B)
- CNTROB (centrobin, centriole duplication and spindle assembly protein)
- NPY5R (neuropeptide Y receptor Y5)
- UPF1 (UPF1 RNA helicase and ATPase)
- PDZD11 (PDZ domain containing 11)
- MAP9 (microtubule associated protein 9)
- DCAF12 (DDB1 and CUL4 associated factor 12)
- MAN2A1 (mannosidase alpha class 2A member 1)
- SLC2A12 (solute carrier family 2 member 12)
- IRX2 (iroquois homeobox 2)
- IL12RB2 (interleukin 12 receptor subunit beta 2)
- NBR1 (NBR1 autophagy cargo receptor)
- SMIM10L2A (small integral membrane protein 10 like 2A)
- FLT4 (fms related receptor tyrosine kinase 4)
- FOXO4 (forkhead box O4)
- ARL8B (ARF like GTPase 8B)
- TMEM165 (transmembrane protein 165)
- DHX36 (DEAH-box helicase 36)
- EIF4ENIF1 (eukaryotic translation initiation factor 4E nuclear import factor 1)
- NUTF2 (nuclear transport factor 2)
- ZSCAN5A (zinc finger and SCAN domain containing 5A)
- FOXK1 (forkhead box K1)
- DNAJA1 (DnaJ heat shock protein family (Hsp40) member A1)
- ARHGEF5 (Rho guanine nucleotide exchange factor 5)
- SNAI1 (snail family transcriptional repressor 1)
- STAT4 (signal transducer and activator of transcription 4)
- RASA2 (RAS p21 protein activator 2)
- PLAT (plasminogen activator, tissue type)
- AGAP9 (ArfGAP with GTPase domain, ankyrin repeat and PH domain 9)
- PRRG3 (proline rich and Gla domain 3)
- RBM48 (RNA binding motif protein 48)
- TTC38 (tetratricopeptide repeat domain 38)
- RAI1 (retinoic acid induced 1)
- GARIN1B (golgi associated RAB2 interactor 1B)
- TUT7 (terminal uridylyl transferase 7)
- UTP25 (UTP25 small subunit processome component)
- RFX2 (regulatory factor X2)
- EXOC6 (exocyst complex component 6)
- CADM2 (cell adhesion molecule 2)
- SLC51A (solute carrier family 51 member A)
- NPHS1 (NPHS1 adhesion molecule, nephrin)
- HSDL1 (hydroxysteroid dehydrogenase like 1)
- PBXIP1 (PBX homeobox interacting protein 1)
- PSD3 (pleckstrin and Sec7 domain containing 3)
- MED25 (mediator complex subunit 25)
- LIMD1 (LIM domain containing 1)
- B3GALT5 (beta-1,3-galactosyltransferase 5)
- POLR2K (RNA polymerase II, I and III subunit K)
- SLAIN2 (SLAIN family member 2)
- HERPUD1 (homocysteine inducible ER protein with ubiquitin like domain 1)
- CEP78 (centrosomal protein 78)
- DYM (dymeclin)
- COL1A2 (collagen type I alpha 2 chain)
- SAP30BP (SAP30 binding protein)
- GFPT2 (glutamine--fructose-6-phosphate transaminase 2)
- WDR70 (WD repeat domain 70)
- CCDC80 (coiled-coil domain containing 80)
- ARHGEF10 (Rho guanine nucleotide exchange factor 10)
- MRPS25 (mitochondrial ribosomal protein S25)
- IFITM1 (interferon induced transmembrane protein 1)
- YARS2 (tyrosyl-tRNA synthetase 2)
- SUZ12 (SUZ12 polycomb repressive complex 2 subunit)
- CCDC157 (coiled-coil domain containing 157)
- RNASEH1 (ribonuclease H1)
- MAT2A (methionine adenosyltransferase 2A)
- FCHO2 (FCH and mu domain containing endocytic adaptor 2)
- RBM5 (RNA binding motif protein 5)
- TMEM131 (transmembrane protein 131)
- CDC42SE1 (CDC42 small effector 1)
- BAALC (BAALC binder of MAP3K1 and KLF4)
